Gene set: CRCGN011_HEPG2_24H:C11
Species: Homo sapiens
Database: Harmonizome dataset Carcinogenome Chemical Perturbation Carcinogenicity Signatures
Description: caprolactam 2.5 um perturbation at 24 h in HEPG2 (Carcinogenome)
Set type: small molecule perturbation
Association: gene-small molecule perturbation associations by differential expression of gene following small molecule perturbation
Measurement: gene expression by L1000 assay

Increased expression (31):
- INPP4B (inositol polyphosphate-4-phosphatase type II B)
- HERC6 (HECT and RLD domain containing E3 ubiquitin protein ligase family member 6)
- CXCL2 (C-X-C motif chemokine ligand 2)
- P4HTM (prolyl 4-hydroxylase, transmembrane)
- MYLK (myosin light chain kinase)
- LYN (LYN proto-oncogene, Src family tyrosine kinase)
- CASP2 (caspase 2)
- CYCS (cytochrome c, somatic)
- ATP11B (ATPase phospholipid transporting 11B (putative))
- TAC4 (tachykinin precursor 4)
- CHN1 (chimerin 1)
- TRIM13 (tripartite motif containing 13)
- ETS1 (ETS proto-oncogene 1, transcription factor)
- MEST (mesoderm specific transcript)
- JADE2 (jade family PHD finger 2)
- DNM1 (dynamin 1)
- CAPN1 (calpain 1)
- GLRB (glycine receptor beta)
- DHDDS (dehydrodolichyl diphosphate synthase subunit)
- CISD1 (CDGSH iron sulfur domain 1)
- IFI6 (interferon alpha inducible protein 6)
- SFTPB (surfactant protein B)
- TNFAIP6 (TNF alpha induced protein 6)
- MCM3 (minichromosome maintenance complex component 3)
- EPHA3 (EPH receptor A3)
- OSBPL10 (oxysterol binding protein like 10)
- PXMP2 (peroxisomal membrane protein 2)
- SRC (SRC proto-oncogene, non-receptor tyrosine kinase)
- SMIM40 (small integral membrane protein 40)
- VEGFB (vascular endothelial growth factor B)
- OAS2 (2'-5'-oligoadenylate synthetase 2)

Decreased expression (20):
YTHDF1 LDHD DHRS7 GRWD1 VDAC1 CAB39 CDC25B C5 REEP5 OXA1L ZNF586 NLRP4 FOS TNIP1 PIK3C2G PCMTD2 HADH INTS12 ECI2 THG1L
